Organism: Homo sapiens
Source: Harmonizome dataset PerturbAtlas Signatures of Differentially Expressed Genes for Gene Perturbations
Set type: gene perturbation
Association: gene-gene perturbation associations by differential expression of gene A following perturbation of gene B
Measurement: gene expression by RNA-seq

Increased expression (10):
MMACHC, TRABD2A, CIMIP2A, C22orf15, ESRRA, ACAT2, SYVN1, LOC122455342, KDELR3, WDR38

Decreased expression (5):
- GRID1 (glutamate ionotropic receptor delta type subunit 1)
- TATDN1 (TatD DNase domain containing 1)
- BEST1 (bestrophin 1)
- SLC4A4 (solute carrier family 4 member 4)
- DDIT3 (DNA damage inducible transcript 3)

Gene list: Perturb_7607_KO_OMA1_SRP216602
KO perturbation targeting OMA1 in HEK293T cell line (Study accession: SRP216602) (PerturbAtlas)
